Organism: Homo sapiens
Source: Enrichr library LINCS L1000 Chem Pert Consensus Sigs
Set type: genes differentially expressed after treatment with a drug or compound
Resource: https://maayanlab.cloud/sigcom-lincs/#/Download

Up-regulated or higher (244):
ABCC4, ABCF3, ACADVL, ACKR3, ADAMDEC1, AGAP1, AGO3, AIFM1, AKAP8, ALDH18A1, ANKRD10, APLP1, APMAP, APPBP2, AR, ARID1A, ASCL1, ATF5, ATG4B, ATP13A3, ATR, AURKB, AUTS2, BANP, BCAP31,
BGN, BRD4, CAD, CALR, CCDC86, CCN3, CCNE1, CD163, CD320, CDC25A, CDK11A, CHERP, CHI3L1, CLGN, CLUH, COASY, CXCL14, CYC1, CYFIP2, DACH1, DACT1, DDR2, DDX21, DDX39A, DHCR7,
DKC1, DLD, DLK1, DMPK, DMXL2, DNAJA3, DNTTIP2, DPAGT1, EFNB2, EIF2B5, EIF4G3, ELANE, EPB41L1, EREG, FADS1, FADS2, FARSA, FASN, FASTKD1, FBXW12, FEN1, FOXJ3, GAL, GINS1, GLS,
GNL3, GNPDA1, GOLGA8A, GOLIM4, GPC1, GPI, GPNMB, GREM1, GRIA2, GRWD1, GUCY1A1, HACL2, HELLS, HERC2, HNRNPAB, HOOK2, HOXB6, HOXC10, HSPA9, HYOU1, IDH3B, IFRD2, IL13RA2, INSIG1, INSM1,
IPO13, IRAK1, JMJD6, KCNE4, KHDRBS3, KMT2B, LAMP5, LARP1, LGR5, LMNB2, LONP1, LONP2, LRIG1, LRP8, LRPPRC, LTF, MAGEA3, MAGEA6, MAP7, MCF2L, MCM6, METTL17, MMP2, MMP3, MRPS2,
MRPS30, MTCL1, MTRR, MYB, MYBL2, MYO1D, NAP1L2, NAXD, NFS1, NID2, NME1, NOLC1, NOP16, NOP2, NOP56, NOTCH1, NRCAM, NUCLEOLIN, NUP62, ODC1, PA2G4, PARP2, PAXBP1, PCDH17, PCDH9,
PCNA, PCP4, PDE10A, PFAS, PFKM, PFKP, PFN2, PHACTR2, PIK3C2B, PIK3R1, PILRB, PLEKHM1, PLVAP, PMM2, PNISR, PNN, PPIF, PPP1R14B, PPRC1, PRPF4, PRRC2A, PRUNE2, PSD3, PTP4A3, PTPRD,
PUF60, QKI, QPRT, RAB8A, RAD23A, RANBP6, RBM28, REPIN1, RET, RGS5, RHOBTB3, ROCK2, RRAGD, RRS1, SAMSN1, SATB2, SCG2, SCG5, SCGN, SEC16A, SFN, SHB, SLC25A14, SLC38A1, SLC4A2,
SLC7A5, SLCO4A1, SMAD1, SPP1, SREBF1, SRM, SRPRA, SRPRB, SRRT, STIP1, STK26, SULF1, TASOR2, TBC1D12, TFAM, TFRC, THAP11, TIMCC, TIMM13, TIMM44, TIMM9, TMEM147, TMEM176A, TMEM176B, TNIK,
TOMM40, TRIB3, TRIM28, TRRAP, TSPAN12, TSPYL5, TUBG1, TUFM, TULP4, TWIST1, TWNK, TYRP1, TYW2, UCP2, UQCRFS1, VCAM1, VCPKMT, WDR3, ZNF302

Down-regulated or lower (247):
AOX1, FGFR2, MAFB, DAXX, LCN2, LMO4, GNLY, SLC1A1, MT1E, CALD1, LGALS3, DEPP1, TMOD3, AQP3, NKG7, EGR3, ZBTB16, WIF1, SPTBN1, ANXA1, SLC6A14, IGF2BP3, KRT81, MARCKS, EIF1AY,
ADRB2, PLAC8, DUSP6, FOLR1, AKAP7, CEACAM1, RAC2, NMRK1, TGFBR2, GADD45B, TAGLN2, IFIT1, TNFSF10, PAK1, CAVIN2, TCN1, CARD10, GPRC5A, CAST, FEZ1, GSN, SGPP1, CASP1, SNAI2, CDH1,
SNAP25, SERPINE2, KLF2, GZMA, PDZK1IP1, ANXA5, AHNAK, LPAR6, DHRS3, IFI44, E2F2, ZFYVE21, MXI1, HBP1, CCN2, FXYD3, LGALS1, IGF1R, ABCG2, GBP2, PLAAT4, MT1M, CARHSP1, NT5E, IFI27,
DKK1, BTG1, IL1A, CCK, ALB, MYL12B, KLRB1, FAXDC2, F2R, CETN2, RRAS2, ADH1B, DUSP4, LTBP2, CFD, APOBEC3G, COL17A1, CCN1, TFPI, AK4, TF, GLIPR1, ALCAM, CAMK2N1, PHLDA1,
CD59, CES1, GSTA1, RRAS, MT1X, SERPINB9, KLF6, SERPINB1, CYP4B1, ISG20, ZNF185, EFEMP1, RGS2, SAT1, TGM2, GLRX, SLC16A2, RBMS1, NDNF, GDE1, CTSW, AZGP1, UGP2, CRYBG1, TUBA1A,
CNN3, IGF2BP2, SRPX, CCNG2, ITGA6, IFIT3, SERPINA3, ISG15, ZNF277, TACSTD2, MT2A, CD99, SERPINB6, CRABP2, TUBB2A, AIDA, LBH, C4BPA, FKBP1B, CAV1, TRIM22, UBE2H, LXN, MAFF, POLD4,
GPC3, PRNP, ADD3, PDLIM1, CAPG, SERPINA5, BNIP3L, KCTD12, RAMP1, PAPSS1, IFI44L, CDC42EP3, IGFBP1, RGCC, LAMA3, APOD, MT1G, CASP10, YPEL5, LDLR, RGS10, CAV2, TXNIP, MYO1B, ARHGEF3,
ALDH1A3, CYP1A1, MT1H, IFITM1, YIPF5, RARRES1, S100A10, LTA4H, JPT1, CHRDL1, SERPINE1, EGFR, EMP1, IFI16, STK17A, KRCC1, PRF1, CLDND1, SCGB1A1, CD55, VSNL1, IL7R, MT1F, KLF4, DEFB1,
CCL5, ADIRF, DHRS9, CHIC2, PDLIM2, PHF11, ELK3, ANXA2, OASL, TSPAN1, TMT1A, EMP2, OPN3, MCL1, F3, CALCRL, CITED2, KRT5, GYPC, KYNU, NEK7, TM4SF1, STOM, THBS1, LAMB3,
ST6GALNAC2, SFRP1, NSG1, PCTP, GPR87, PYCARD, CSTA, PALLD, GALNT6, CHMP5, TBC1D9, NELL2, MT1HL1, VNN1, FBLN1, CD3D, KRT15, GABRP, F2RL1, MYL12A, KRT19, EPAS1

Gene set: TCS-2002
